# TWIST1 OE MOUSE GSE50002 CREEDSID GENE 1078 DOWN

Organism: Mus musculus (genes given as human orthologs)
Source: ChEA3 benchmark signatures
Content: genes that go down after a single transcription factor is knocked out, knocked down or overexpressed (GEO study)

Genes (168):
CNGA1, DOCK8, SPNS2, MRPL18, CDC45, TCF19, SELL, RAD54L, DHCR7, H1-1, DNA2, MMGT1, NUF2, MCM8, PIP4K2B, SNORA16A, TRIP13, DEPDC7, FANCB, DPEP1, GINS2, TMSB4X, POLR2D, NUP43, ANXA8,
RANGAP1, PMF1, SNX7, HMGB2, TDG, WDR76, MSMO1, RFC3, KRT23, DNAJC9, H2AC4, SNRPA1, SRL, SNHG5, VILL, NCAPG2, LRR1, ADAM22, CDCA8, TFRC, LSS, PBK, BRCA2, CXCL5, SNORD35B,
DSCC1, GBE1, SQLE, NFKBIZ, HELLS, DHFR, CXCL1, FIGNL1, LIG1, FANCM, IL33, HIRIP3, UHRF1, ORC1, NEK2, CENPN, MCM2, CENPI, FANCD2, DHRS7B, ITGB3, CXCL2, POLE2, NUP93, MCM5,
INCENP, MCM4, EDN1, TNNT2, HMGCS1, CENPP, ATAD2, GEMIN6, ATAD5, TIMP1, POLQ, NFKBIA, GJA1, TMEM97, RAD51AP1, MYBL2, TMEM54, CCNE2, ORMDL1, KRT78, SCGB1A1, KCNN4, LHPP, CLSPN, NR1H5P,
BCL3, IDI1, CITED1, PADI1, CYP51A1, FANCA, IGHM, RNASEH2B, CPS1, CLDN1, SPC24, E2F8, CLCF1, ELMOD1, POLA1, MELK, RRP12, EXO1, PLS3, CCNE1, MUSTN1, CDT1, MCM3, TMEM100, TIPIN,
ASB17, DARS2, PRIM1, CDCA5, KRR1, KRT15, RAD51, ZCWPW1, BIRC5, HSD17B7, CCK, KRT13, HAUS6, RPA2, UMPS, BOD1, S100A16, DTL, PPBP, SMC2, SHCBP1, CENPK, FBXO5, SLBP, LGR6,
RTEL1, STEAP4, PLAC8, ANAPC15, ZMYND19, TMEM40, FBXO48, SNORD118, DONSON, SNORA33, MCM10, KRT6A, CENPM, NETO2, MMS22L, KRT19, KRT14, PDSS1
